Set: Cell-Of-Origin Comprising Fibrotic Reticulum GSE97038 1
Species: Homo sapiens
Database: Enrichr library RNAseq Automatic GEO Signatures Human
Study: GSE97038
Set type: genes differentially expressed between conditions of a GEO RNA-seq study

Up-regulated or higher (250):
SLC35A5 TRPC6 ENDOD1 SCN5A NQO2 RUNX3 CHAC1 APBB1IP COL13A1 ECHDC3 PDCD6IPP2 IL24 GFRA1 CCDC144BP GMFG TRIM8 SERINC3 MBL1P RND3 SPON2 DAPK1 P2RX4 CDKL5 EVI2B THBS2
FRAS1 AMPH JAK1 ICOSLG NEO1 TLE4 FLT1 POPDC1 NOTCH1 CYGB PRCD AL354822.1 FBLN2 SLC38A10 SCARB2 RP11-432B6.3 TMX4 FKBP9P1 TNFSF4 IFI30 GBGT1 EDNRB TLR1 MOV10L1 MICA
HERC2P3 NPIPB9 RAB23 PCBP3 ADAMTS2 SUSD2 KNDC1 A4GALT LRATD1 MOSPD2 GPR37 FCMR SLC31A1 PTGR3 RNF182 DIP2C-AS1 SERPINB9 SASH1 RP11-1212A22.4 PLEKHG1 GPRC5B TENT5C ICAM1 HEXB LGALS9
SLC2A13 CYP4V2 PTPRN2 FLI1 RHBDD2 CCDC148 DNAJC6 HRNR SLC1A1 SLC35G2 RELL1 ACOT11 SSR4P1 GPNMB PAG1 IDS CABLES1 GAB2 CCDC68 HAAO WSCD1 HERC5 IL15RA CCN4 MYOM2
DPYSL4 EPHB6 EMILIN2 SMN1 MEI1 DDRGK1 POM121B TMEM63A PLSCR4 MAP3K1 IGF1R GGT5 TLR4 RP11-100G15.7 RPL23AP7 ZNF611 PDE11A SNRK CRACD TRHDE OSTM1 IHO1 CPE PHLDB3 SCARF2
SLC16A14 PTPRM ZHX1-C8orf76 SERINC1 RASGRF2 HES4 RORA CBFA2T2 DACH1 CDH4 SLC49A3 PLEKHG3 ZNF468 NKX3-2 RHOBTB2 RIOK3 FAM86B3P A2M RAB27B RP11-228M15.1 IFNAR1 AMFR GVINP1 REN ATP11B
CSPG4P11 ATF6 GDF15 TOB2P1 PTGFRN BICC1 SFRP2 TMEM98 TMEM204 NCKAP5 ACVRL1 HSD17B2 C2CD2 CD55 MAN2A1 SUMF2 MAP3K8 GCH1 CCDC152 GJD3 SLC7A11 CES1 PTGR2 WHAMMP3 MCTP2
RASSF8 DNM1P46 MAGI2 LEF1 TSHZ1 NABP1 RNF217 PABPC4L MST1R AGO4 TRPV4 MTM1 WHAMMP2 RIN2 LAMA3 IQCE CFLAR NBL1 ALDH1A3 RP11-110I1.5 CLEC2B OSR2 ZFYVE16 SPPL2A ARNT
SLC37A1 CFI ARHGAP24 SECISBP2L OSGIN2 OR7E47P ARHGEF11 BOC RGS9 SYTL3 CLEC14A RAB31 FAM89A HS3ST5 TBC1D16 LAMA1 ACKR4 TRPC3 SORBS1 TXNRD1 KRT18 PRKACB COL6A6 LACC1 SCUBE2
ERFE HTATIP2 PTGER3 RCN3 LRRK1 ETNK2 IL32 ROBO2 GRIK2 ZC3H12C CTD-3092A11.1 USP53 TMEM154 NINJ2 SUSD6 MTX3 LAMA2 PDLIM1 MID2 CHI3L1 SLC12A4 MYO1D EFNA5 TCIRG1 CACNA2D3

Down-regulated or lower (250):
AC011043.1, AC012314.1, AC012314.2, AC012314.3, AC012314.4, AC012314.5, AC012314.6, ALKBH2, ALPK3, ANKRD18B, ANP32A, ARL16, ARRB2, ATP5ME, ATP5MJ, B4GALNT4, BAALC, BCCIP, BET1L, BNIP3P1, BRINP3, BTF3, C11orf98, C12orf56, C1orf74,
CARD10, CD320, CDCA7, CDON, CEND1, CFDP1, CGN, CH17-478G19.2, CHLSN, CIAO2A, CLNS1A, CMSS1, COA4, COA6, COL22A1, CRACR2B, CREG2, CRYZ, CSTF3, CX3CL1, CXADR, CYYR1, DES, DHRS11, DNAH14,
DNAJB1, DNAJC8, DNTTIP1, DRAXIN, DRD1, DUSP4, EEF1B2, EEF2K, ELOVL6, ENPP1, EXOSC7, FABP5, FABP5P7, FCHO1, FERMT1, FGF18, FKBP3, FNBP1L, FOXC2, FOXRED1, FSD1, FSD2, FXYD6, GAP43, GCSH,
GJC1, GNAZ, GNG2, GTF2F2, HAPLN1, HDGF, HILPDA, HIPK2, HNRNPC, HOMER2, HPF1, HSBP1, IGF2BP1, IMPDH2, IQCB1, ISY1, ITGA3, KCNH5, KIAA1671, KIF5A, KIF5C, KRABD1, LAMP5, LIAT1, LOC102724594,
LRAT, LRP4, MCTS1, MECOM, MECR, MED31, MEIS2, MET, METTL16, METTL22, METTL26, METTL27, MEX3B, MFSD2B, MRPL1, MRPL11, MRPL21, MRPL22, MRPL30, MRPL47, MRPS35, MTG2, MTND4P12, MYC, NAA25,
NAF1, NANS, NCF2, NDP, NDRG4, NDUFB9, NDUFS3, NEFH, NELFCD, NET1, NIFK, NLK, NPM3, NSMCE4A, NTSR1, NUDT10, NUDT16L1, NUP210, ODC1, OLA1, PAAF1, PABPN1, PALM3, PARL, PCDHB5,
PDCD2L, PDGFC, PELP1, PEX5L, PFDN6, PITPNM3, PITX2, PKP1, PLAC9, POLR1C, POLR2H, PQBP1, PRPF19, PRR3, PRR7, PSMD5, RABEPK, RBM27, RBM7, RNF112, RORB, RP11-364L4.1, RP11-452G18.2, RP11-466H18.1, RP11-572P18.1,
RPL22L1, RPL23A, RPL24, RPL27A, RPL35, RPL35A, RPL36, RPL37A, RPL41P2, RPL9, RPLP0P6, RPS20, RPS27A, RPS28P7, RPS29, RPS2P5, RPS2P55, RRAD, RRS1, RSL1D1, RYK, S100A10, S100A2, SCARA3, SDC4,
SEC16B, SEMA3F, SERTAD4, SF3B3, SF3B6, SFPQ, SHISAL1, SLC4A8, SLIRP, SMIM11, SNRPA, SOCS6, SORD2P, SPEG, SPRED3, SSB, SSBP1, SSC5D, STEAP1B, STK17B, STMP1, STX1B, SYNJ2, TAF12, TAF9B,
TENM4, THAP12, TLE3, TMEM200C, TNFRSF11A, TOMM6, TPTEP1, TRAP1, TRIM55, TRMT10C, TRMT112, TSFM, TXNL4A, UNG, UTP6, WASF3, WDR3, WDR6, XRCC4, ZMAT2, ZNF385D, ZNF440, ZNF454, ZNF880, ZNG1B
